# HNRNPU-AS1 OE human GSE9951 sample 1589

Organism: Homo sapiens
Source: Enrichr library Gene Perturbations from GEO
Set type: genes differentially expressed after knockdown, knockout, mutation or overexpression of the named gene
Resource: http://www.ncbi.nlm.nih.gov/geo/

Up-regulated or higher (296):
ABCA11P AHR ANKRD20A3P ANKRD20A9P APOBEC3B APTR ARL17B ARPC4 ASB12 ASH1L-AS1 ASS1 ATF4 AURKA AXL BAG3 BANP BST2 C17orf100 C17orf67 C1orf105 C1R C22orf39 C4orf17 C6 C6orf62
CALR CAVIN2 CBY3 CCDC146 CCDC68 CDA CDC42EP3 CDC6 CDH3 CDK2AP2 CELF2-AS1 CENPE CHAC1 CHIC2 CHKB-CPT1B CHODL CHRNA5 CORO2B COXFA4L3 CPNE2 CR1L CRELD2 CSRP1 CTBP1-DT CTHRC1
CXCL16 CYP1A1 DDIT3 DDIT4 DEDD2 DGKK DIRAS3 DNAJB1 DNAJB9 DNAJC1 DQX1 EFNA1 ENOX1 EOLA1 EPPIN ERCC3 ERO1B F9 FBXO16 FBXO6 FBXO8 FKSG49 FLJ37201 FMO4 GABPB1-AS1
GBP2 GCSAM GJD2 GMPPA GOLPH3L GPR87 GPX4 GPX8 GRID1-AS1 GUSBP15 GUSBP3 H19 H2BC12L H2BC7 HECTD3 HERPUD1 HOGA1 HOMER2 HS3ST2 HSD17B7P2 HSP90B1 HSPA5 HSPB1 HYMAI HYOU1
IFI27 IFITM1 IFITM2 IGFBP3 IL12RB2 IL13RA2 IL18R1 IL36G INAVA IRF1 IRF2 IRF7 IRF9 ISG15 ITPKC KBTBD3 KCNIP2-AS1 KCNK6 KCNQ5 KCNS1 KCTD11 KHDC4 KIAA1210 KIF18A KIF20A
KIFC2 KLRC1 KRT17P5 KRT75 KRTAP2-3 LAIR2 LINC00115 LINC00324 LINC00520 LINC00537 LINC01123 LINC01142 LINC02901 LKAAEAR1 LOC100128175 LOC100286895 LOC100287497 LOC100288069 LOC100290278 LOC100506325 LOC100507060 LOC100507194 LOC100507226 LOC101927151 LOC101928335
LOC101928446 LOC101928937 LOC143188 LOC221946 LOC284513 LOC284561 LOC339666 LOC646482 LOC727916 LRRC25 LURAP1L LYSMD3 MAD1L1 MANF MAP3K14 MARCHF2 MEN1 MGC16142 MGLL MIR205HG MIR503HG MIS12 MRPL2 MSL2 MSRB1
MSTO1 MT-ND6 MTMR4 MX1 MX2 MYH9 MYL7 MYL9 NDUFV2-AS1 NEAT1 NECTIN4 NFKBIA NLRC5 NME9 NNT-AS1 NOL12 NPB NR1H3 NTHL1 NUAK1 NUDT6 NYNRIN OAS1 OLR1 OPHN1
OR1A1 OR5V1 ORAI3 OVAAL PARP12 PDIA4 PEAR1 PHGDH PIK3C2G PLAT PLAUR PLK1 PNRC1 POTEM PRB4 PRKX PRSS16 PRSS27 PSAT1 PSMB8 PSRC1 PTGS2 PTK6 PVRIG RASEF
RBM4B RSKR RWDD2A RWDD2B SARS2 SASH3 SCHIP1 SDCBP2 SDF2L1 SDHAF4 SEC24B-AS1 SELENOM SERPINB4 SETP4 SH3RF3 SHMT2 SIAH2 SLC17A5 SLC1A4 SLC22A12 SLC2A10 SLC38A2 SLC41A2 SLFN11 SLIT2
SMAP2 SMCO4 SMCR5 SMYD5 SNORA71B SPAAR SPHKAP STC2 SYNC SYNE3 TAS2R3 TBC1D3H TET1 TIPE1 TM6SF1 TMED7-TICAM2 TMEM121B TMEM187 TMEM79 TMT1B TNFAIP3 TNIP1 TPM4 TRAPPC2 TRIM16
TUBB4A TUFT1 UBE2L6 UTP20 VLDLR WT1-AS XPC ZBTB16 ZBTB6 ZFYVE26 ZNF140 ZNF165 ZNF204P ZNF222 ZNF32 ZNF442 ZNF492 ZNF702P ZNF750 ZNF784 ZNFX1

Down-regulated or lower (304):
ABCB10 ABCG5 ABHD13 ABHD16B ABTB2 ADAMTS1 AGL AGPAT5 AGPS ALDH16A1 ALG6 AMH ANGPTL4 ANKRD20A5P ARL13B ARRDC3 ARRDC4 ATP2C1 B3GALNT1 BMP2 BNC1 BTBD17 C1QB C6orf120 CCDC138
CCL16 CCL20 CCNE2 CCRL2 CD200 CEBPZ CELP CEMIP2 CENPU CEP170 CFAP263 CHGB CHIA CHMP1B CHST8 CHSY1 CHUK CIART CIROZ COL9A3 COXFA4L2 CPSF3 CRYM CTSLP8 CUL2
CXCL1 CXCL3 CYMP CYP24A1 DDX21 DKK1 DLD DLGAP5 DMXL1 DNTTIP2 DPP8 DPY19L2P2 DUSP4 EID1 EIF5A2 ELOVL4 ELOVL6 EMILIN1 EOGT EOMES EPS8 EREG EXOC3L4 F2R FAM110C
FAM99B FBXL8 FBXW5 FLJ16124 FLJ30679 FLJ30901 FNBP1L FNDC11 FOS FOSL1 FOXC1 FOXD1 FOXE1 FOXQ1 FZD8 FZD9 GALNT9 GEN1 GJA1 GLMN GP1BB GPAT3 GREM1 GSG1L GSKIP
GUF1 GUSBP5 H1-9P HBD HERC5 HHIPL2 HMGCR HNRNPDL HNRNPU HOMER1 HS3ST3A1 HS6ST2 HSDL1 HSPC088 HTRA3 HYAL1 IDI1 IGFALS IGLL1 IL11 IL1B IL1RAP INTS8 ITGB6 JARID2
JARID2-AS1 JKAMP JPH1 KBTBD11 KBTBD7 KBTBD8 KIAA1586 KLF5 KLHL13 KLHL15 KLHL21 KLK11 KRTDAP L3MBTL3 LACTB2 LAMB1 LCN2 LIF LOC100127891 LOC100288104 LOC100288675 LOC100506493 LOC100506718 LOC100506748 LOC100506882
LOC100507054 LOC100507248 LOC100507506 LOC100510080 LOC100510542 LOC338667 LOC339807 LOC440173 LOC642817 LOC729580 LOC729680 LOC729732 LPAR3 LRP8 LY6G6F LY75 LYAR MACIR MAMLD1 MAP3K21 MARCO MAT2A MATN2 METRNL MGC10814
MIR646HG MLLT11 MLN MLPH MMP1 MMP17 MMP3 MOB1B MOS MYO1E MYO1H NAE1 NAMPT NECTIN3 NET1 NEUROG3 NOD2 NOL10 NOL11 NOL8 NR1D2 NRIP2 NT5E NUP107 OSTM1
OTUD6B P2RX7 PBK PDIK1L PDZD8 PGBD5 PHF14 PI3 PLD6 PLS1 PNLIPRP3 POGLUT3 POLA1 PPP1R3C PRSS23 PTGR2 PTHLH PTPRZ1 PTX3 RAB40B RAD51AP1 RAP1GAP2 RAPH1 RASA1 RBM12
RELB RGS2 RIC3 ROBO1 RPP40 RRM2B RSPO1 RWDD4 SCG5 SCUBE1 SH2B3 SHISA2 SHPRH SIGLEC9 SIPA1L2 SLC19A2 SLC22A4 SLC27A1 SLC39A2 SLC46A3 SLC6A15 SLC7A11 SLITRK6 SLK SMARCA1
SMC2 SNHG5 SOX9 SPATA2L SPC25 SPEF1 SPEM1 SPESP1 SPIN4 SPRR1A SPRR1B ST8SIA5 STEAP1 STEAP1B STK17A STYXL2 SUSD5 SYT8 TBXAS1 TEKT3 TEKTL1 TFF3 TFPI2 THBD THNSL1
TJP1 TMEM154 TMEM41B TMEM68 TNFRSF12A TNFRSF13B TOE1 TOP2B TREM2 TRIM24 TRMT6 TRPM2 TTTY14 UQCC3 USP45 VRK1 WDHD1 WRN XPR1 ZBTB24 ZBTB8A ZFP69B ZMPSTE24 ZNF239 ZNF280C
ZNF30 ZNF823 ZNRF2 ZNRF3

Study: GSE9951
